Reichstein
Homo sapiens, Enrichr library LINCS L1000 Chem Pert Consensus Sigs

Set type: genes differentially expressed after treatment with a drug or compound
Resource: https://maayanlab.cloud/sigcom-lincs/#/Download

Up-regulated or higher (248):
ZNF721, EMP2, RGS2, DHCR24, PCYOX1, ALCAM, TFPI, CAVIN2, MRPL23, UROD, EIF5, SORBS2, PDCD4, PLAC8, CDC20, CMTM6, ACAT2, SH3BGRL, HMGN3, PHACTR2, IFT57, PVALB, CYBRD1, MAGEF1, GTPBP8,
FGG, CYP4B1, HEY1, FSD1, CHI3L2, SERPINI1, STK32B, TMEM131L, PAPSS2, DUT, GTF3A, CDS1, TPSAB1, NMU, APMAP, RETREG1, ACVR1B, TMEM165, SIKE1, AK1, TCF7, RGS5, NR4A1, CXCL13, IFI30,
SFTPB, CHI3L1, RALY, ZBTB20, SGCB, DBI, VAT1, POSTN, CBS, PPIB, TMEM45A, NTRK2, NMB, POLR2I, LGALS2, GNPTAB, ADI1, LPCAT3, STK38, HAT1, ADH1C, DUSP1, EXPH5, UBE4A, ID1,
LMO2, CKLF, SELENOW, EMP3, ABCC5, ATRAID, TM4SF1, RCN1, VASH1, ADGRG6, THAP11, GSTP1, CD93, SIRT3, CHIT1, ARG2, HNRNPD, LAMA4, NBR1, MAOB, MAGED1, UBR7, MT1M, ATP1B3, CXCL14,
LPL, BDH2, BEX3, PER1, GALNT6, NAV2, UGT2B28, SFTPA2, PDIA3, PDZK1IP1, CCL20, SCPEP1, YBX3, SLC25A17, MAOA, REEP1, TSPO, ERVMER34-1, MSLN, POLH, ARMCX6, FCGBP, PROCR, GUCY1A1, WBP1L,
CHP1, RGS1, CTSH, CD3D, FOLR1, GCAT, ASB13, CXCL9, PXDC1, HOXC10, ECHDC3, PTPRCAP, MTMR2, TNFAIP6, EFNA1, TSR3, TASP1, ZNF160, HMGB2, C2CD5, ATP9A, MGP, CDS2, GSTM3, STAG2,
CLDN5, TACC2, COL1A2, PRUNE2, PDLIM4, MT1E, CAPG, MXD4, ATP6V1A, COL3A1, AZGP1, DMBT1, CCNF, PRKCQ, COL9A3, JOSD1, FGFR2, SAT1, ACP2, COL6A3, DNAJB14, HMGCS1, ADD3, FKBP10, BCHE,
KCNJ16, MMP7, KIF5B, HSD17B11, EDN1, EI24, SARAF, KCNS3, GNG11, COBLL1, SELENBP1, GAL, LSM5, RUFY3, KRT15, STEAP1, MT1F, IVD, ARMCX5, ACSL5, MSN, SLC25A12, GOLGA8H, PTPRM, ADIRF,
METTL9, NUPR1, DNAJA3, SLC25A15, PGRMC2, HAMP, DLC1, TPSB2, FADS2, RNF128, TBC1D4, SMAD1, IDI1, PPIH, CFB, SGK1, PRKCZ, NNMT, CRYAB, RAB13, G3BP2, PLCB3, ORM1, HMG20B, USP13,
NFIX, KDR, LAP3, ITGAE, TSPAN12, PPT1, NR4A2, SHQ1, RRM1, MANSC1, CD200, SQOR, SFTPD, SLC26A2, SFTPC, FHL1, C4BPA, STUB1, TIMP1, ACOX1, GRAMD1C, STEAP3, JCHAIN

Down-regulated or lower (246):
DMPK, S100A7, MFAP5, FBN2, HILPDA, HIC2, DEPTOR, SSX2IP, STC1, NR1H2, C1QTNF3, COG5, LGR4, KDM3A, ACTA2, CPA3, PHLDA2, MAMLD1, PTX3, CLEC2D, BASP1, ALAS2, TIMM9, PTHLH, CHAC1,
CYTIP, S100P, INHBB, WT1, CCR2, THBS1, MYRF, TOX3, STX1A, ELL2, MAN1C1, BCL3, PODXL, PLAT, FGFR3, TPBG, TLR4, PLA2G2A, PIP5K1B, IFIT1, FBXO11, PPBP, TREM1, PBX1, ADGRL2,
TNFAIP2, BLVRB, CCR1, DLK1, FCGR3B, STAR, CXCL1, GPR88, ADO, SEMA3C, ARHGEF40, LRRN3, RAB11FIP1, CST1, AGR2, CALB1, CDC42EP3, AK4, MRPS16, JAM2, DLD, SNTB1, FCGR2B, DAAM1, ATP6V1D,
MS4A1, PTGIS, SPATS2L, PLAU, PNMA8A, IL17RB, CAMK2N1, S100A12, CADM1, CCL18, EGR3, GAS6, IL2RA, CYP1B1, TNS3, ZEB2, IRF4, RAMP1, DSP, PHLDA1, HNMT, NR2F6, DNAJB9, EFHD1, BRD4,
DST, NCF2, EIF2S3, IFI44L, NMD3, TLR7, AUTS2, MYCN, MARCKS, LRRFIP1, ARHGAP32, FGF13, NRCAM, TCL1A, SMAD3, FZD7, AGTR1, MUC5B, SIGLEC1, ENPP2, ACTG2, LGR5, RBP4, POPDC3, WNT5B,
CFD, F3, SPON1, CCL8, GATA6, CXCL12, CD48, IKZF1, NFASC, DMD, SMAD7, CCR7, HMOX1, CD86, MEIS1, NBPF10, GATM, AKR1B10, FOXG1, TM4SF4, REG3A, RUNX3, LRIG1, AMMECR1, AMIGO2,
PTGER2, MKNK1, ADPRM, ZNF654, PAX5, COL15A1, MEIS2, SNAI2, ASNS, MERTK, DNAJC6, TKTL1, TCN1, LIF, DACT1, RRS1, SERPINB2, HOXB6, CASP2, MMP10, MARK4, DHRS2, IGF1, ATP8B4, RNF167,
BAG2, GFPT2, EVI2A, F13A1, GREM1, MMP19, ITK, PLCL2, KCNN3, EAF2, CD209, ZNF277, ADAMTS5, RBM47, TFF3, TUBB2A, ITGAM, TCF21, PKM, EGR2, TCAF1, TLE1, KRT7, PRR15L, RNF44,
PEG3, PITX1, ZNF586, HOXB7, EREG, GABRA5, CXCL5, KRT81, HSPA6, FKBP11, RELB, EPYC, SERPINA5, LHFPL6, TGFBR3, S100A14, UPP1, AGRN, IGFBP5, HEPH, F5, LSP1, ARRB2, MCOLN1, MID1IP1,
OAS1, PLXNA1, MDK, UPK1B, IL6, CCNB1IP1, LMCD1, TPP1, VLDLR, OAS2, ADRB2, CXCL3, ADCY1, SAMD4A, NRBF2, LMO4, TNC, BHLHE41, MAPK10, SELENOP, MTA1
